# CPC018 SKB 24H-niclosamide-10.0

Organism: Homo sapiens
Source: Enrichr library LINCS L1000 Chem Pert
Set type: genes differentially expressed after treatment with a drug or compound
Resource: https://clue.io/

Up-regulated or higher (47):
- TUBB6 (tubulin beta 6 class V)
- ADAMTS8 (ADAM metallopeptidase with thrombospondin type 1 motif 8)
- ACTG1 (actin gamma 1)
- PLCE1 (phospholipase C epsilon 1)
- ATXN10 (ataxin 10)
- CDADC1 (cytidine and dCMP deaminase domain containing 1)
- NAXD (NAD(P)HX dehydratase)
- PKLR (pyruvate kinase L/R)
- ANXA2 (annexin A2)
- KCNK15 (potassium two pore domain channel subfamily K member 15)
- CDC5L (cell division cycle 5 like)
- TMED10 (transmembrane p24 trafficking protein 10)
- MVB12B (multivesicular body subunit 12B)
- CASP1 (caspase 1)
- GAD2 (glutamate decarboxylase 2)
- JUN (Jun proto-oncogene, AP-1 transcription factor subunit)
- ARL4C (ARF like GTPase 4C)
- BEX4 (brain expressed X-linked 4)
- DIPK2B (divergent protein kinase domain 2B)
- PLEKHH3 (pleckstrin homology, MyTH4 and FERM domain containing H3)
- CEBPZ (CCAAT enhancer binding protein zeta)
- CASKIN2 (CASK interacting protein 2)
- CBLL1 (Cbl proto-oncogene like 1)
- IQGAP1 (IQ motif containing GTPase activating protein 1)
- SNCA (synuclein alpha)
- NPC1 (NPC intracellular cholesterol transporter 1)
- CACNA1D (calcium voltage-gated channel subunit alpha1 D)
- CORIN (corin, serine peptidase)
- CDK4 (cyclin dependent kinase 4)
- FKBP1A (FKBP prolyl isomerase 1A)
- KIAA0509
- CYP4A11 (cytochrome P450 family 4 subfamily A member 11)
- GUF1 (GTP binding elongation factor GUF1)
- BNC2 (basonuclin zinc finger protein 2)
- TRAPPC3 (trafficking protein particle complex subunit 3)
- WNT7A (Wnt family member 7A)
- IFT74 (intraflagellar transport 74)
- HS2ST1 (heparan sulfate 2-O-sulfotransferase 1)
- GRIN1 (glutamate ionotropic receptor NMDA type subunit 1)
- RERE (arginine-glutamic acid dipeptide repeats)
- CPD (carboxypeptidase D)
- DSG2 (desmoglein 2)
- C5 (complement C5)
- CCL25 (C-C motif chemokine ligand 25)
- PKIG (cAMP-dependent protein kinase inhibitor gamma)
- FSCN1 (fascin actin-bundling protein 1)
- JPT2 (Jupiter microtubule associated homolog 2)

Down-regulated or lower (71):
- ABCF2 (ATP binding cassette subfamily F member 2)
- ACAA2 (acetyl-CoA acyltransferase 2)
- ACOX1 (acyl-CoA oxidase 1)
- ACSBG1 (acyl-CoA synthetase bubblegum family member 1)
- ADO (2-aminoethanethiol dioxygenase)
- AHCYL2 (adenosylhomocysteinase like 2)
- API5 (apoptosis inhibitor 5)
- ARL3 (ARF like GTPase 3)
- ARSD (arylsulfatase D)
- ASMT (acetylserotonin O-methyltransferase)
- ATG3 (autophagy related 3)
- ATP5MJ (ATP synthase membrane subunit j)
- ATP6V0A1 (ATPase H+ transporting V0 subunit a1)
- ATP6V0E1 (ATPase H+ transporting V0 subunit e1)
- CACNB1 (calcium voltage-gated channel auxiliary subunit beta 1)
- CAPN3 (calpain 3)
- CAPNS1 (calpain small subunit 1)
- CAPRIN1 (cell cycle associated protein 1)
- CARTPT (CART prepropeptide)
- CCND2 (cyclin D2)
- CD27 (CD27 molecule)
- CDC42 (cell division cycle 42)
- CDK7 (cyclin dependent kinase 7)
- CIRSR (corepressor of RBPJ and splicing regulator)
- COPZ1 (coat protein complex I subunit zeta 1)
- COPZ2 (coat protein complex I subunit zeta 2)
- CPNE6 (copine 6)
- CTSS (cathepsin S)
- CTSZ (cathepsin Z)
- CYP2A6 (cytochrome P450 family 2 subfamily A member 6)
- DBP (D-box binding PAR bZIP transcription factor)
- DYRK2 (dual specificity tyrosine phosphorylation regulated kinase 2)
- EPAS1 (endothelial PAS domain protein 1)
- EPHB1 (EPH receptor B1)
- EPS8 (EGFR pathway substrate 8, signaling adaptor)
- ESRRA (estrogen related receptor alpha)
- FAM149B1 (family with sequence similarity 149 member B1)
- FGA (fibrinogen alpha chain)
- GAPDH (glyceraldehyde-3-phosphate dehydrogenase)
- GSTM1 (glutathione S-transferase mu 1)
- HLA-DMA (major histocompatibility complex, class II, DM alpha)
- ITGB3 (integrin subunit beta 3)
- KIF5B (kinesin family member 5B)
- KIFBP (kinesin family binding protein)
- KNG1 (kininogen 1)
- LBR (lamin B receptor)
- LDB3 (LIM domain binding 3)
- LINC01565 (long independently transcribed non-coding RNA 1565)
- MAPKAPK5 (MAPK activated protein kinase 5)
- MUC1 (mucin 1, cell surface associated)
- NALF2 (NALCN channel auxiliary factor 2)
- NOS2 (nitric oxide synthase 2)
- NPBWR2 (neuropeptides B and W receptor 2)
- NPHS2 (NPHS2 stomatin family member, podocin)
- NR2F6 (nuclear receptor subfamily 2 group F member 6)
- NRSN2 (neurensin 2)
- NRTN (neurturin)
- NUP133 (nucleoporin 133)
- OPLAH (5-oxoprolinase, ATP-hydrolysing)
- PGRMC1 (progesterone receptor membrane component 1)
- PMP22 (peripheral myelin protein 22)
- PMPCA (peptidase, mitochondrial processing subunit alpha)
- PNLIPRP2 (pancreatic lipase related protein 2 (gene/pseudogene))
- POP4 (POP4 ribonuclease P/MRP subunit)
- RALB (RAS like proto-oncogene B)
- RARB (retinoic acid receptor beta)
- RETREG2 (reticulophagy regulator family member 2)
- RUVBL1 (RuvB like AAA ATPase 1)
- ST3GAL6 (ST3 beta-galactoside alpha-2,3-sialyltransferase 6)
- USP6NL (USP6 N-terminal like)
- WSB1 (WD repeat and SOCS box containing 1)
